Gene list: CRCGN016_MCF10A.TP53.M_24H:D16
Species: Homo sapiens
Database: Harmonizome dataset Carcinogenome Chemical Perturbation Carcinogenicity Signatures
Description: 2-ethyl-2-hexenal 99.96 um perturbation at 24 h in MCF10A.TP53.M (Carcinogenome)
Set type: small molecule perturbation
Association: gene-small molecule perturbation associations by differential expression of gene following small molecule perturbation
Measurement: gene expression by L1000 assay

Increased expression (23):
- KLHL21 (kelch like family member 21)
- SUV39H1 (SUV39H1 histone lysine methyltransferase)
- SLC37A4 (solute carrier family 37 member 4)
- SNAP25 (synaptosome associated protein 25)
- KDM5D (lysine demethylase 5D)
- NUDT9 (nudix hydrolase 9)
- EIF1AY (eukaryotic translation initiation factor 1A Y-linked)
- DDX3Y (DEAD-box helicase 3 Y-linked)
- TIAM1 (TIAM Rac1 associated GEF 1)
- SLC35A3 (solute carrier family 35 member A3)
- PKN1 (protein kinase N1)
- USP9Y (ubiquitin specific peptidase 9 Y-linked)
- MGST3 (microsomal glutathione S-transferase 3)
- IFITM1 (interferon induced transmembrane protein 1)
- MELK (maternal embryonic leucine zipper kinase)
- ZNF451 (zinc finger protein 451)
- RLIM (ring finger protein, LIM domain interacting)
- NDUFA8 (NADH:ubiquinone oxidoreductase subunit A8)
- ALG8 (ALG8 alpha-1,3-glucosyltransferase)
- PRPF39 (pre-mRNA processing factor 39)
- CALML4 (calmodulin like 4)
- UTY (ubiquitously transcribed tetratricopeptide repeat containing, Y-linked)
- ATP5IF1 (ATP synthase inhibitory factor subunit 1)

Decreased expression (22):
ITFG1, STUB1, SLC7A5, YME1L1, CHMP4B, LUC7L, SMC1A, FBXO21, ANTKMT, THAP11, NTHL1, POLR3K, RHOT2, TRIB3, TSC2, KDM5C, RHBDF1, TWIST1, CANT1, TAF7, MRPL30, NSUN5
